Perturbed factor: ERBB2 (DataSet_03_066)
Species: Homo sapiens
Database: KnockTF
Method: differential expression after knockdown or knockout of a transcription factor or cofactor; direction is not given

Most changed genes, in the source's order (500):
ERBB2, SOD2, NCKAP5, GPR137C, FGF13, RRP15, PSENEN, AGL, BST2, OTUD6B, NELL2, PRMT3, AGR3, ASCL1, RAI14, CENPQ, NDP, MAN1A1, EAF1, NIPSNAP3A, TMEM123, PSMB8, MAP4K3, CCNYL1, KRTAP4-5,
TAF1D, ZNF468, KRT23, PTGR2, SHCBP1, RPS6KC1, PPIL4, PIGW, PRPS2, FOXI1, AP2M1, CRISPLD1, LRP8, MATN3, C4orf46, EML1, COXFA4L3, BLNK, LENG1, MATCAP2, ARL5B, TCF15, SNX14, YEATS4, HSPA13,
ACADM, MICB, ABCB10, S100A2, FAR1, ENOX1, ZNF738, SULF1, CPAMD8, ATP7B, MBIP, CPLX1, ITM2A, POLR1G, ZBTB41, F3, SHPRH, ZNF623, LBR, H4C5, NCKAP1, LCOR, CSGALNACT1, TMEM170B, KBTBD7,
ANKRD6, CBLL1, EGR2, SLK, HEATR5A, SCIN, FREM2, GHR, COL21A1, SOCS6, CMPK2, PRKAR2B, UBE2S, CALCR, NDRG4, ASAP2, PGBDF, RASL11A, WASHC4, CHUK, HCP5, NAA50, TFF3, TMEM87B, ADCK5,
HSD17B6, RLIM, REEP3, ZBTB24, FAIM, COMMD2, HS2ST1, PANK1, SLC16A14, QPCT, TXNIP, IFI27, ZNF260, MALT1, C6orf62, SLC25A43, FUZ, ZNF431, KBTBD6, ACSL1, NAF1, WIPI1, NFKBIZ, SCUBE1, MIGA1,
NHLH1, RBM3, H1-2, AIRIM, GJB4, LYSMD3, H4C8, POLQ, FCF1, TRIM47, CALB2, ANKRD36, STRADB, SNORA72, BRD2, ALG10, NUBPL, LAMB1, RPS6KA3, ANP32E, GEMIN5, GNG10, TMEM69, SHISA2, NAP1L2,
PUS7, EFEMP1, F2RL1, GNB2, HPS3, MLLT11, VPS41, ANTKMT, BRI3BP, TPRA1, NFE2L3, SFT2D2, PPP1R15B, CKM, ARRDC3, ZNF879, YJU2B, PLEKHH1, TPTE, PLEKHG1, MANSC1, CEP72, SCARNA2, MRPL17, IFI6,
H2BC11, PLD3, ITGAV, MYEOV, PMCH, ZNF750, LNPK, MRPL19, UBP1, KIF22, ZNRF3, RAPH1, HOMER1, PPIP5K2, JSRP1, TMEM65, SELENBP1, MAP3K12, FLVCR1, IGFBP6, VLDLR, B3GALNT1, KLK11, SNAPC2, PCDHB16,
EXOC8, BSG, MAL2, MIB1, KRT6A, GABBR2, MANEAL, C8orf44, TMEM106C, H2AC8, APOD, RAB11FIP2, PRSS16, GXYLT1, CDCA7L, SERPINA10, ALDH1B1, SRBD1, HES4, LIN7A, DTX3L, ZNF682, ZNF267, C16orf86, GPR158,
C12orf75, ANXA3, ARFGAP3, N4BP2, CAV1, SPIN4, SACS, TOX2, PPID, RLN2, TUBB2A, TMEM268, FZD6, PKD2, TAF1A, PDZD8, KIF2A, ENC1, PM20D2, NPY1R, SEC24B, NPNT, DUOXA2, VPS4B, EFR3A,
SERTAD3, IMPACT, COL7A1, SGK1, ORC1, AP3D1, TAS2R1, GLI1, H2AC6, TCF24, RPPH1, LOC646214, GMCL1, ARHGEF19, FBXO11, SYBU, UBE2M, ATP2C1, BTBD3, BPGM, DHX58, TGIF2, IGDCC4, PSAT1, SASH1,
MARK2, RFXAP, FKBP1B, FGFBP2, TGFBR1, LGALS3BP, ISCU, GALNT7, CCDC85C, SERP1, FAM8A1, SYTL1, PROCR, PPM1B, ARID5A, SCG2, C3orf38, PITX3, RAB33B, PPM1J, KLHL13, ZNF687, ZMYM1, RFX7, NUP58,
ARL15, KCNE4, CAB39L, SGSM2, IRAK1BP1, MUC16, ZNF805, THOC6, ZIC2, MYL11, RLF, CORO7, ITGB4, SOX2, BACE2, LCLAT1, SLC35H1, NIP7, STARD5, CPOX, RP2, ERBB4, SLITRK2, UBE2Q2, KDM1B,
SPTY2D1, GPAA1, BAX, VPS28, COX17, POC1B, FHOD1, SEPTIN1, PLEC, IRF9, STXBP5, NDUFA5, DNAJB9, ERLIN2, H2BC4, STAP2, DHPS, JAK2, DYRK1B, BRCA2, ME1, CHAC1, CYP1A1, SUMO4, SYT17,
RBM24, SEC24D, CRIM1, ITGB7, CCDC159, SNHG32, BTNL8, TSEN2, EPCAM, DCK, SLC16A2, LRRC45, MEIG1, FBXL9P, DNASE1L2, NUPR1, AMD1, MAT2A, INPPL1, RAMP3, CIMAP1D, ALDH16A1, SACM1L, ABCE1, TNFRSF21,
GLCE, SLC7A11, INPP4B, OVGP1, PAQR6, LAMP2, HACE1, PKD1P1, PANK3, BIRC6, DHRS1, ELOVL6, VSIG10L, RBM4, L1CAM, ATAD1, LRCH4, CTR9, NCEH1, CLIP2, FOXD1, SGMS2, ANO9, FNBP1L, PSMD6,
MPDZ, CPSF2, ATP6V0A4, SPAST, GUF1, TP53I13, SCML2, ZNF268, FURIN, ZNF653, BLMH, C5, MAGEE1, COL9A3, RFWD3, PHAX, LGMN, NT5E, KCTD9, FBXL19, SH2B3, WDR20, GDAP1, SLC75A1, TMEM160,
GJA8, OTX1, ZNF30, SGMS1, TMCO1, BHMT, SLC35F2, IGF1R, PLEKHN1, KIAA1586, ARPC4, TRIM16, NTN3, REV3L, PFAS, RHOU, YTHDF3, RRAGD, NME3, CCPG1, INTS6L, ZNF616, GET3, LEMD3, NAGK,
WASL, ZNF304, FZD7, KICS2, TMEM141, RAB39B, EIF4G1, RHPN1, PLXNB1, ALMS1, ACOT7, PLPP1, PGBD5, LOC153684, DISP1, RIT1, NT5C, YPEL3, HAGH, DDX55, GIMAP2, C6orf141, CRLF3, MTR, CRYGA,
NR3C1, ZNF594, FUBP3, RNF166, FAM186B, NIPA1, KCTD3, RAI2, USP35, FMR1, C1D, ZNF700, ANKRD13C, SH3BGRL2, BSN, STIM2, RANBP2, PRKAA1, SRD5A1, ATP6V0D1, RNF149, CDC25C, DBP, PRIM2, KCNC2
